Organism: Mus musculus
Source: Enrichr library RNAseq Automatic GEO Signatures Mouse
Set type: genes differentially expressed between conditions of a GEO RNA-seq study

Up-regulated or higher (250):
Vmn2r84, Gpr135, Kmt2b, Prox2, Gm7488, Tnfrsf18, Fbxo48, Icosl, Pard6b, Bicra, Gm5148, Gm5912, Txnip, Ccnjl, Rnasel, Mcm2, Boc, Pfn4, Zkscan7, A930018M24Rik, Ccdc171, Atp7b, Tnfrsf11a, Trdmt1, Sstr1,
Slc22a21, Cgn, Fstl4, Eef2k, Ankrd34c, Nscme3l, Gk5, Ripply2, Cabcoco1, Shpk, Edn3, Rab42, Klf15, Rtel1, Gm10221, H2-M10.2, Ubxn10, Hdac7, Letm2, Slit3, Prpf40b, Hunk, Dcx, Nek2, L3mbtl1,
Cd180, Rfx1, Gm29609, Gm12537, Gm13835, Cela1, Btnl10, Gemin4, Fancg, Slc37a1, Vmn1r-ps128, Csf2ra, Chaf1a, Lca5l, Nup42, Aasdh, Ddo, Zfand4, Gm6505, Twist2, Rasgef1b, Fndc1, Pnpla3, Prc1, Kcnh4,
Acr, Col2a1, Ddn, Actn2, Zkscan4, Tefm, Rccd1, Pus7l, Leng8, Or4d1, BC021891, Clec14a, Asxl3, Ankrd16, Pla2g3, Melk, Nemp2, Apbb1ip, Bmp1, Slc60a2b, Gm7340, Gm12033, Mrnip, Slc23a4, Sdr42e1,
Mapk7, Pkdrej, Zfp810, Zfp941, Cad, Drc11, Gm17641, Bbs10, Frem2, Fzd10, Mccc2, Zfp647, Iigp1, Haus5, Hspa1a, Sox1, Cd200l1, Nmrk1, Fbn1, Prelp, Cdh4, Btg2, Dffb, Kdm8, Aox1,
Zfp641, Gm21981, Pigl, Pgam1-ps2, Rnls, Hs3st1, Nhlh1, Pm20d2, Ptpn21, Ddx60, BC055324, Smyd4, Sms-ps, Cnga4, Trim72, Mttp, Galnt15, Eml2, Scrib, Ankrd24, Gm10241, Surf2, Edn1, Zfand1, Drd5,
Pwwp3a, Gask1b, Timeless, Fam13a, Atp5mc2, Slc35f2, Gfpt2, Oacyl, Pcdhga4, Kcnh6, Entrep3, BC035947, Stra6l, Coro6, Szt2, Sirt4, Xpc, Gm5776, GM42688, Tmc3, Blm, Tnip2, Gm7838, Cacna1h, Cacna1a,
Rab37, Gm7666, Fgfbp3, Nkx3-1, Fastkd3, Pla2g4e, Fam184b, Plekhd1, Bahcc1, Pskh1, Mst1r, Klhl36, Rtbdn, Gm20458, Gm14288, Otop2, Rad51ap1, Cdh6, Npcd, Map10, Dvl3, Npr2, Arhgef33, Zfp512b, Pdzd2,
Zc3h6, GM28372, Gli2, Ebf3, Spag6, Sh2d3c, 3110067C02Rik, Col13a1, Zcwpw2, Ddit4, Rgs11, Gm8050, Mex3b, Mns1, Myoc, Sco2, Gm13302, Haus4, Tceanc, Zfp46, Tep1, Strada, Gm2956, Zwilch, Nme4,
Mkx, Pidd1, Fhl4, 1810049J17Rik, Ano8, Kcnj8, Zfp764, Gkn3, Tex9, Jun, Nlrp1b, Syn3, Tdrd5, Gm14048, Gm3488, H2-M6-ps, Prtg, Nudt6, Klhl38, AA986860, Ninl, Synpo2, Zfhx4, Ripk2, Ccl28

Down-regulated or lower (250):
2510009E07Rik, 2810459M11Rik, 4930453N24Rik, 9930111J21Rik1, Acta2, Adora2b, Adora3, Aldh1a7, Ankub1, Anxa2, Arhgap25, Arhgef3, Arhgef5, Ark2c, Arpp19, Banp, Bcl6b, Bcor, Btbd16, C3ar1, C5ar1, Cbfa2t3, Ccdc134, Ccl17, Ccnd2,
Ccnf, Cd160, Cd59a, Cd93, Cdkn1a, Cenpp, Chordc1, Cnot9, Crem, Cript, Crxos, Cry2, Cyp51, Cys1, Dcun1d3, Ddx3y, Derl2, Dnajb1, Dtl, Dusp19, Dusp5, Ece1, Egr2, Egr4, Ehd2,
Eid1, Elovl4, Emcn, Emp2, Ephb3, Erdr1x, Etf1, Etv5, Fam167a, Fam177a, Fam43b, Fam53b, Fas, Fbxo33, Fdxacb1, Fgf5, Fli1, Fosb, Fosl2, Gabra2, Gabrr2, Gadd45b, Gdi2, Gfap, Gimap6,
Gins2, Gm10273, Gm10286, GM10702, Gm10912, Gm11225, Gm12191, Gm12693, Gm14387, Gm14569, Gm29216, Gm3636, Gm38393, Gm4034, Gm4366, Gm43743, GM43796, Gm8355, Gm8797, Gm9531, Gm9797, Gpr156, Gpr183, Gpr3, Gpr4,
Gstm2, Gtpbp4, Hcrtr2, Heatr3, Homer1, Hrh1, Hsp90aa1, Icam2, Id1, Ier3, Ifitm1, Igf1, Inka2, Itpkb, Jade2, Jup, Kdm6b, Kdm7a, Klhl32, Klk6, Lgr6, Liph, Lpar2, Lrrc26, Lrrc75a,
Ly6a, Maff, Magt1, Map2k3, Mapk14, Mapre1, Mblac2, Mcl1, Mcts1, Mdga1, Metrnl, Mfhas1, Mical2, Midn, Mief1, Mmrn2, Mob3a, Mrps6, Msmo1, mt-Nd3, Ndufab1, Nes, Nfam1, Nfil3, Nfkbie,
Nipal4, Nlrp6, Nos3, Nostrin, Notch4, Nr2e1, Nr4a3, Nrp1, Ntsr1, Nuak1, Nufip1, Olfml2b, Ostc, Otub2, P4ha1, Pam16l, Pcdha8, Pdia6, Peli1, Per1, Pfkfb3, Pgk1-rs7, Phf21b, Phf23, Phospho2,
Plaa, Plp1, Pp2d1, Ppm1d, Ppp1r3c, Prdm6, Prickle1, Prkar2a, Prkd2, Psd4, Psma3, Ptges3, Rad51c, Rara, Rbis, Rc3h2, Rcan1, Rcsd1, Rfc4, Rgs22, Rims4, Rin3, Rnf166, Rpl10-ps3, Rpl9-ps7,
Rps12l1, Rps2-ps10, Rps27a-ps3, Rpsa-ps10, Rundc1, Samtor, Sash3, Sbk1, Scin, Sdf2l1, Serinc2, Serpinh1, Sh2d1a, Sh2d4b, Shmt1, Sik1, Slc10a2, Slc38a5, Slc66a2, Slc6a20b, Socs2, Spry2, Stap1, Syt4, Tamalin,
Tbca, Tdrp, Tincr, Tle3, Tmem109, Tmem170, Tmem232, Tmem263, Tnfrsf12a, Tnfrsf25, Tpd52, Trappc13, Trib2, Trip10, Txnl1, Uspl1, Xkr6, Yod1, Ythdf2, Zbtb44, Zfand6, Zfp35, Zfp667, Zfp874b, Zfp979

Gene list: Stress-Induced Accumulation N6-Methyladenine Prefrontal GSE79543 1
Study: GSE79543
